# BRD-K24156533

Organism: Homo sapiens
Source: Harmonizome dataset LINCS L1000 CMAP Chemical Perturbation Consensus Signatures
Set type: small molecule perturbation
Association: gene-small molecule associations by differential expression of gene following small molecule perturbation
Measurement: gene expression by L1000 assay

Increased expression (286):
RPS23, RPS10, MBTPS1, RPS18, TNFAIP1, ENPP2, RPL7A, RPLP0, RPL41, PLXNA3, TMEM164, RPL31, RPL23A, SLC26A2, ATF7IP2, RPS15, PIP4K2B, CYB5R2, STX2, GDPD2, LMO1, USP6NL, RBM34, RAB35, TET3,
CENPO, MYL7, BTNL3, PTPN21, SYT5, ERC2, WDR48, SLC9A6, HSPB8, SLC18A3, NOS2, TDP1, TRAPPC10, CHST3, NAP1L3, SYNE2, PEX2, SF3B4, CFDP1, CDK5R1, NFKBIL1, PDIA5, CRTC1, DDAH2, B4GALT4,
UBE3B, PRMT7, SLC6A2, PAPSS2, POGK, AP3B1, FER, SLC18A2, ITPKB, MSL3, GPR107, DST, SLC7A6, MBL1P, TM2D3, RPS14, VPS26C, FEZ2, TAF6L, MEF2A, SAMD4B, SEPTIN8, BCL2L11, KLK14, ITFG1,
LPCAT3, MTHFSD, CCL22, RPL32, TREML2, ABCA6, ACVR1B, CCNH, PCDHA5, TAC3, RPS24, TRPM4, CALY, RAB21, CRYGC, ITSN1, SLC19A2, DARS2, MYO1D, C6orf47, QKI, MC1R, RPL9, CCDC92, RAB11FIP1,
DUSP3, YIF1B, LMBRD1, BEX1, ZNF428, DNASE1L2, SLC33A1, DDX24, PRDM4, CYLD, FAM222B, APLP1, TCP11L1, HIVEP1, GSTA1, GPR173, ARK2N, NAAA, ARHGEF3, IL21R, NAPG, ISOC1, DHTKD1, ICAM3, RAB3GAP2,
GRB10, PLCL2, MDFIC, RANBP2, FAM168B, PACS2, ARID4B, PLTP, NAALAD2, LIG3, MCCC1, SLC7A2, GAB2, SLC10A3, CAB39, PAPPA, ZDHHC6, PJA1, EEIG1, RPS6KA3, GTF3C4, MAN2A1, CDV3, RPL39, ASXL1,
MBIP, LIPE, ATXN3, CDHR5, B9D2, PITRM1, ALDH6A1, TH, RPL30, PAIP2B, SLC25A28, CYB561, ASAP2, WDR7, SLC9D1, DTX3, PTCRA, RPL27A, TYRO3, ASCC3, PEBP1, CDKN2B, RPL4, MAOB, PCYT1A,
AMH, SEC61A2, DKKL1, RETSAT, PIK3CA, BACE2, SDF2, HIVEP2, PCDHB3, ZBTB7B, CCL13, CYP4F12, ELK1, AVPR1A, SEC63, CSF3, RPS15A, IRAK4, ACADS, DONSON, TTC3, PGAP1, MTMR4, ARID5B, B4GAT1,
MAB21L2, HADHA, RAB4B, CLPS, SYK, NHLH1, TMEM59, KLK12, IHH, KHSRP, TSPYL4, ATXN7L3B, DENND1B, ADH1C, HLA-B, IL17RC, PSAT1, EMD, AGER, CTSZ, PCDHB11, BRSK2, SMARCC1, BDKRB1, GPATCH8,
HECA, PRG4, AQP7, ILRUN, TONSL, SLC39A8, MMP10, KIFAP3, SST, TMPRSS2, SSTR2, MELTF, WFS1, ITPRID2, GIGYF2, CLCN1, NCBP1, IL10, TAB2, PPP2R5A, KLHL36, NOS3, DLL3, CAPN7, ITPKC,
F8, MTR, HTATSF1, CHGB, KDM2A, KDELR3, BTD, LY96, PTPN14, H2AZ2, CIDEC, WDR33, RPS4X, EPM2A, GUCA1B, TESK1, CLEC10A, WDR37, FGF18, MOAP1, TULP1, FOLR2, IBA57, PRPS1, P2RX4,
CCL17, AGPAT2, SACK1E, FTO, ISCU, SPTBN4, LTB, PTPRS, ZNF106, PIGA, BST1

Decreased expression (320):
MMP27, TCP10L, NME1, FAM76A, H2AX, TECTA, IFNA10, PYCR1, IFNA4, SLC25A6, ASIC1, ST8SIA3, IFNA14, CCDC30, REXO2, HMBS, ZBTB44, LDLRAD4, FRMPD4, GPR6, LINC00588, LINC00339, CSF3R, COL8A2, GRM6,
TSPAN9, MCM3, LATS1, TRPM2, GDF15, GRM5, GRM7, SDC1, CDH7, ZNF74, CA1, S100A11, SPTA1, LINC00652, LDHB, IL2RB, TMEM50A, TRPC3, MDH2, CHD2, CUL5, ZIC4, CFAP69, INCENP, COPZ1,
GCLC, MACROH2A1, LRRC14, CNKSR2, TAS2R4, CNGB3, SP4, CACNB4, GRIA3, NANOG, ASCL3, SPTLC3, VPS11, LGALS13, WRNIP1, ISL1, ARIH2, TBC1D29P, SLC5A4, CD244, KCNJ3, SCGB1D1, ATG10, TPM1, SNRPA1,
IKZF3, KLHL29, EVC, JHY, HECW1, CDK2AP1, PPP1R9A, HTR2C, CTAGE11P, OR7E24, ARFGAP3, MNDA, ACSL6, RELN, KRIT1, UQCR10, SKP2, ZNF280B, ZFP2, PPM1F, H1-0, MID2, RPA1, GRM1, VDAC3,
ZNF623, PYHIN1, ATP5MG, LRRC37A4P, TAB1, TULP3, PYCARD, HMGB1, IFFO1, TAS2R13, CPNE1, POLR1D, SYTL2, GYPC, GALE, FAM66D, EYA1, GABRA6, UNC5C, WSB1, AIPL1, BCS1L, GALNT14, IFNA7, STAG3L4,
MAGIX, KLRD1, CFAP68, FPR2, KLF2, RFPL2, KCNJ10, ZKSCAN7, SOCS2, TYMS, PSMB2, RERGL, C1orf105, KRT31, GSS, COX8A, CROCCP3, GRM8, IFNB1, IFNA1, LMAN1L, KLF1, UROD, PTGDR, FGF4,
N4BP2L2, ZNF257, TUBB6, GNAZ, DIAPH3, TEX41, PRKG1, MC2R, COPS7B, ULBP1, DRD1, TSPO2, RUNX2, RAB15, TAS2R14, DLG2, WSCD2, DPM3, TMX2, IFNA21, GMPR2, GABRB2, NSUN5, NMBR, PRF1,
SLC4A1, KIR2DS4, HS3ST3B1, SFI1, CLEC4E, GPR18, PSMB4, CHST12, F2RL3, CCR8, MCM7, FOXN2, ZFP64, NRIP2, PHLDA1, RSRC1, DROSHA, RACGAP1, PLXDC1, PSMA4, WDR74, HDHD5, RRM2, KRAS, EOLA2-DT,
ENO1, PTPN12, HGS, CXCL5, EIF3H, DCLK1, ARPC1B, IKZF2, PPEF2, EPHA2, ARHGEF12, GGA3, NYNRIN, NLGN1, CRLF2, PPFIA4, MAN2A2, LAG3, ZWINT, ANXA2, EIF3D, ERI2, NSMAF, CDIP1, SEC14L3,
GGA1, NEB, RIC8A, TLR8, DCAF4, DDX4, HRK, IFNA16, RPS28, RECQL4, TSPAN5, KCNJ2, CCL16, TSPOAP1, CYP2U1, CTAGE1, RIPPLY3, SYN3, SCN1A, ITGAX, DNAJC11, CACNA1A, IFNA5, POU4F2, GRK3,
DGKB, NPY2R, PLA2R1, MED15, MPG, MRPS14, KCND3, AMELX, SNRPE, CTDSPL, TSBP1, KRABD4, C5AR2, DLK2, PAX4, NOX4, KIF13A, PRR14L, SLITRK2, CCL4, RRM1, SNRPD3, SLC26A4, ABI3BP, SNRPF,
PLEKHA2, MELK, RFX7, OPHN1, NMT2, DPAGT1, SOX12, GP6, C11orf21, TFDP3, LGALS3, INTS11, CXCR6, ALDOA, ASMTL, ADARB1, AASDHPPT, SEC61G, EPHB4, SHOX2, BTBD18, TRIM58, CD300A, XAF1, RABL3,
MCM6, DDI2, KCNJ16, SDCBP, LBR, NMU, KRR1, SEC14L1P1, CNR2, GINS1, GNA12, ADAMTS6, PMFBP1, TMEM209, NAA50, ZNF702P, POU2F3, HHIPL2, TTC22, PDZRN4
